Organism: Homo sapiens
Source: Enrichr library LINCS L1000 Chem Pert Consensus Sigs
Set type: genes differentially expressed after treatment with a drug or compound
Resource: https://maayanlab.cloud/sigcom-lincs/#/Download

Up-regulated or higher (248):
ABCA8, ACAT2, ACKR3, ACTA2, ACTG2, ADAMDEC1, ADGRG6, ADH1B, ADIRF, AK4, ALDH1A3, ALDH3A2, ANP32A, ANXA3, AOC1, AOC3, APOD, AQP8, ARG2, ARHGAP32, ARHGAP44, ARHGAP6, ARHGEF6, ARL6IP1, ARL6IP5,
ASCL1, ASPA, ATP5ME, ATXN1, AZU1, BEX4, BMP2, BST2, C1QBP, CA12, CA4, CALB1, CAND1, CAPG, CAV1, CCL19, CCL5, CD27, CD37, CD79A, CD81, CDC20, CDCA4, CDH2, CEACAM1,
CEACAM6, CEACAM7, CEACAM8, CES2, CHPT1, CHRDL1, CKB, CLCA1, CLCA4, CLDN8, CNN1, COBLL1, CPE, CRABP1, CRYBG1, CSRP1, CST7, CTSG, CTSW, CWH43, CXCL13, CXCL9, CYCS, DAZAP2, DEFA4,
DLST, EFHD1, EIF1AY, EIF4B, ELANE, ELF1, ELOVL2, ELP5, ENPP2, ERI2, ERLIN2, ETS1, FABP1, FABP4, FAM120A, FAM171A1, FBXO11, FCGBP, FERMT1, FNBP1, FUS, G3BP1, GATA6, GCG, GPD1L,
GPNMB, GPR137B, GPX3, GREB1, GYG1, HACD3, HMGB1, HNRNPL, HOXC10, HSD11B2, IDI1, IGFBP2, IGFBP5, IL2RG, IL6ST, ITGAE, ITIH5, KCNJ16, KCTD5, KLK10, KLK11, KLK12, KRT19, LIMA1, LITAF,
LRRC19, LSM5, MALL, MAOA, MATN2, MAVS, MBNL1, MEP1A, MGAM, MGP, MMP12, MMP8, MMP9, MPO, MRPS2, MS4A1, MS4A12, MS4A3, MSL2, MSMB, MT1E, MT1F, MT1G, MT1H, MT1HL1,
MT1X, MT2A, MTDH, MUC2, MUC4, NCAM1, NEUROD1, NFIB, NFIL3, NKG7, NKX2-1, NR3C2, NYNRIN, OLFM4, PARM1, PARP2, PCK1, PCP4, PDCD4, PDZK1, PEG3, PELI2, PLA2G2A, PLAC8, PLPBP,
PNLIPRP2, PNMA8A, POLR2K, POU2AF1, PPIF, PRMT1, PRTN3, PTGER3, PTGER4, PTTG1, RAB38, RAB4A, RAD23B, RARRES1, REG1A, REG1B, REG3A, RFC3, RNASE1, RNASE2, RNASE3, RNF139, RNF167, RNPEP, RPS26,
RRS1, S100A6, SCML1, SCNN1A, SELE, SEPHS1, SERPINA3, SET, SFRP1, SHOC2, SI, SIAH2, SLC12A1, SLC24A3, SLC26A3, SLC4A4, SLC6A8, SLC75A1, SORL1, SPARCL1, SRC, SRSF1, SST, STAR, TAB2,
TAF15, TARP, TCEAL2, TCF21, TGFBR3, TIMM22, TM9SF2, TMEM100, TMEM255A, TNS1, TOR1A, TOX3, TRAM1, TSPAN6, TTC39A, UGT2A3, UGT2B17, WDR1, WT1, WWTR1, ZG16, ZHX2, ZNF586

Down-regulated or lower (246):
ABCB4, ABCD3, ABCG1, ABHD11, ACSL1, ADAM28, ADM, AHR, AHSG, AKR1C1, AKR1C2, AKR1C3, ALB, ANXA5, APLP2, APOA2, APOC1, APOH, AQP3, AREG, ARPP19, ASPN, AUTS2, BCAT1, BGN,
BTBD3, C4BPA, C5, C5AR1, CADM1, CALML5, CD14, CD55, CDH11, CDK5RAP3, CDKN2A, CEMIP, CFB, CFH, CFI, CHAC1, CHI3L1, CHN1, CHST15, CLEC2B, CLTB, COL10A1, COL5A1, COL6A3, CP,
CSNK1E, CST1, CTSK, CTSV, CUEDC1, CX3CR1, CXCL14, CYB5R1, CYP2A6, DCN, DDIT4, DDX10, DNAJB1, DNMT1, DPYSL2, DUSP2, DUSP7, ECM1, EEF1A2, EGR3, ELN, EMP1, EPHB6, ERBB4, EVI2A,
FAP, FBLN2, FCGR2C, FGB, FGG, FOXG1, FPR1, FST, FTH1, FXYD5, FZD10, GJA1, GLRX, GPC4, GPX4, GRB7, GRIA2, GUSB, HEY1, HLA-DMB, HMG20B, HMOX1, HPF1, HSPA6, HSPBAP1,
ID1, IER5, IFI6, IFIT3, IGFBP4, IGFBP6, INHBA, INHBB, ITGB4, JMJD6, KIAA0319L, KRT1, KRT17, KRT23, KRT5, KRT6A, LAMA5, LBP, LRRC15, LY6E, LY86, MAFB, MANSC1, MAP2K1, MAP3K5,
MAP7, MAST4, MCUB, MET, MFAP2, MFHAS1, MICAL2, MKNK1, MMD, MMP11, MMP2, MMP7, MOXD1, MPC2, MPZL2, MSLN, MUC16, NFATC3, NFE2L3, NFKB2, NNMT, NPTX2, NRCAM, NRGN, NTS,
OAS2, PCMTD2, PCOLCE, PDLIM1, PELI1, PERP, PHF20, PLA2G15, PLCB1, PLEKHA5, PLK2, PLPP2, PLS3, PLXNC1, PON3, POR, PPOX, PRAME, QPCT, RBM3, REXO2, RFC2, RGS2, RGS4, RHOB,
RNASE6, RND3, RNFT1, ROBO1, RTN1, RTN2, S100A2, S100A7, S100A9, SAT1, SCG5, SCGB1D2, SCGB2A1, SCGB2A2, SEC14L1, SERPINA1, SERPINB4, SERPINF1, SERPINH1, SEZ6L2, SFN, SGK1, SLC11A1, SLC30A1, SLC38A2,
SLC7A7, SLCO4A1, SOX9, SPINK2, SPRED2, SPRY1, SRD5A1, ST18, STEAP3, STUB1, STX1A, SYT1, TBC1D8, TCEA2, TDO2, TFR2, TGFBI, TGM2, THBS2, THY1, TIMM9, TLE1, TLR2, TLR4, TLR7,
TM4SF1, TM4SF4, TMEM45A, TMPRSS3, TNFAIP6, TNFSF10, TPBG, TPPP3, TPST2, TRIM29, TSC22D1, TUBD1, TWIST1, TXNDC9, TYMP, UBE4A, UCHL1, VCAN, VPS72, VTN, YTHDF1

Gene list: SA-90024
